# decitabine homo sapiens gpl570 gse30985 chdir

Organism: Homo sapiens
Source: Enrichr library Drug Perturbations from GEO 2014
Set type: genes differentially expressed after treatment with a drug or compound
Resource: http://www.ncbi.nlm.nih.gov/geo/

Up-regulated or higher (2792):
GDF15, CD2BP2, TSN, MCRIP1, RHOQ, ZFAND6, SUN3, RNF34, PLEKHA3, CCDC90B, HBS1L, TRNP1, SENP5, FKBP1B, ELMOD2, CLIP4, TSLIG2, DDX49, MRPL53, UBE2F, TFRC, TINF2, ZNF419, TAF7, ARL5B,
METTL13, SIGIRR, TFPI2, CHERP, NDUFB5, TMEM158, C19orf33, NCK1, S100A13, C5orf22, ATP6V0B, TMCO1, MVP, HOXA5, SERF1B, ELF1, MFAP1, KLHL28, RCHY1, SULF2, LRRFIP1, G3BP1, PSME4, IFT20, SNAPC3,
APLP2, GABARAP, FAM199X, H2-M10.5, AJUBA, PQBP1, NDUFA13, IMPDH2, FAM43A, NDUFC2, PNN, RBM22, SLC26A2, STK4, NKTR, SERPINE2, IDI1, SOX9, SERPINB5, MT1F, TRAPPC4, LCMT1, COX5A, AP1S2, NAGK,
SSX5, CAMSAP2, CHMP4C, SLC36A2, PPM1B, ATXN2, MYLK3, AP5M1, GM2A, MFAP3L, HOXB2, APOA2, COA4, SERPINA1, HNRNPLL, AASDHPPT, ALKBH2, FRG1BP, NSG1, LRPPRC, SEC11C, FAM91A1, UBA6, FKBP1A, ARL8B,
SPSB3, GABARAPL1, CYB5R1, PLK3, GPC4, HDDC3, CCN2, SMYD2, SPINK2, UBXN8, GSKIP, TAF9B, GTF3C6, CLEC18C, CRIPT, PSMB3, RPL36AP52, PSMB1, ATP6V0C, WDR41, ST6GALNAC4, DPM1, PDCD6IP, MSRB1, RNH1,
ACTA2, PSPC1, ZMPSTE24, CAV2, SAV1, RO60, USP38, KIF5C, ATF7IP, GAGE3, QKI, YAP1, C9orf85, DCXR, ATP6AP2, IST1, PGK1, DYNLL1, CALM1, RPL13, RETREG1, PTPRN2, TMEM230, EAPP, HUWE1,
SMIM7, RANBP9, PHPT1, MAP3K13, LOC100505490, TMEM59, GLA, LONP2, CLIC4, TM2D2, PRLHR, PLIN2, HMGCS1, CYB561D2, FKBP2, BTBD10, STAU1, ARMCX3, YPEL5, SERINC1, DCPH1, HAX1, CCZ1B, SH3RF1, COPA,
ATP5MF, DDRGK1, CSTF3, DNAAF3, TCEAL3, H2BC6, COX7B, NSUN5, ZBTB1, NDUFAF4, POLR2L, SLC35G2, SDAD1, FOLR1, MAGEA1, CACUL1, COX8A, FYN, MYL12A, ATP5MK, HOXC6, SMAD2, TSPAN6, EXOSC4, ETV3,
MFF, PRSS23, YIPF5, C1orf52, KHNYN, SLC25A46, SFT2D1, CD59, ARHGEF3, ANXA2, PCOLCE2, PCID2, FTSJ1, TIMP1, PLAT, GID8, PARK7, DESI2, CAMK2D, STOM, ARHGAP29, GABARAPL2, RPL8, RBM4, CLU,
SRXN1, UBA1, TMEM88, GDA, TMEM263, COX7A2, PIK3C2A, SUMO1, AP3D1, NOCT, PCCB, GLS, LYZL4, ACTR1A, CDK8, ACLY, H2AC25, SEPTIN10, RPS25, RASD1, COX4I1, LZTFL1, ALDOA, RB1CC1, CTSL,
GSTM3, SMG8, CXorf38, MEIOC, SERF2, S100A2, NAT1, TCP11L1, RPP14, DGKD, MEAK7, SLC10A4, CRYM, RPL15, NOTCH2NLA, ASL, STX3, ATG5, RPL23AP7, SETD7, RPL11, RAB9A, ZNF670, MAOB, COTL1,
TMEM33, CYP51A1, EIF1AX, LOC440434, KCMF1, TIMM10B, PDCD2L, LAT2, EPDR1, BICDL2, SLC16A6, DEDD2, RGL2, CLIC5, COX14, CAPZA2, ZRANB2, ATP6V1E1, GNAS, PLEKHB2, TMEM185B, QNG1, RAB35, NMRAL1, PAGE1,
APBB2, NCEH1, NCBP2, PJA1, HSPA2, CDK9, SUPT7L, UQCC4, TSC22D2, SLC30A5, PSMD9, ADO, C5orf24, SERTAD2, PSMB4, MTMR14, ITGA6, TOR1AIP2, SRA1, LDLR, CHIC2, RHOF, FHL2, APOC1, RMND5A,
PLBD1, UBR4, SLC41A1, IRF2BP2, LAPTM4A, DECR2, SLC20A1, NAA38, FBXO2, VPS72, ERBIN, GALE, KRT19, CRA, PGPEP1, PSEN1, ANXA2P2, VPS26A, ABI1, FBXW11, ETNK1, ROMO1, TUSC2, PDE12, TFAP2C,
FOXO3, TXNL4A, GDI1, TEAD1, RPL37, RBM44, HOXB7, SLC25A44, MFSD1, IFITM2, TNIK, ADAD1, GCH1, TAF11, CETN2, MRPL41, RRAGC, BCAT1, PKIB, SLC25A32, ATP2A2, MRPL18, SRPRB, BAG2, DIP2B,
UQCRB, HSPB8, DAP, MOSPD1, PFKP, THADA, TIMM8B, H2BC5, HEATR1, MAP1LC3B, SYT13, SLC39A8, HOXA1, RNF181, RRAS2, KCTD12, C21orf91, AFF4, CAPNS1, CEP76, RBIS, FADS3, MYO5B, DNAJA4, NDUFB9,
DENND5A, SFN, GSN, CGRRF1, SERINC2, GAGE2A, NADK, SPCS3, CLPTM1L, ZNF217, H2BC12L, GAS2L1, CSNK1G1, AKAP12, POMP, KLB, RPS28, DDB2, SEC23B, SKIC8, TMEM138, PPP4R3A, ITGB1BP1, WDR1, NEDD8,
HOXB8, HNRNPA1P27, MT-CO2, MGLL, TM7SF3, ZNG1F, ACTR10, ITGA2, KRR1, OSBPL10, NDUFA1, PITPNC1, CHMP4A, IFI27, OSTC, CANX, NINJ2, VPS28, C8orf82, LOC100132999, KBTBD8, LYPLA1, CD164, PLEKHA8, RPS5,
HYOU1, XAGE1B, KAT7, MAGEA12, FUNDC1, CDC42SE2, CSPG5, TUBA3D, DDT, RFK, ACOT8, ATP1A1, SURF4, PTP4A1, THOC7, TBX3, TPM3, CSTB, DDIT3, HACD1, G3BP2, ADH5, ELP5, EIF6, NPRL2,
COXFA4, TMEM205, CCDC117, EIF3CL, HLA-F, ELK3, KRT23, ALKBH7, TPD52L2, CCDC73, RBP1, NUMBL, SNX6, LOC100506365, UPF3A, MMGT1, RAB1A, KHDC1, MKLN1, TGFA, SAR1B, SLC48A1, ARF1, UBXN1, MAGEA3,
TRIM6, GFM2, LSR, PAQR3, KLHL7, ITSN2, RBM47, FAM120AOS, EIF3M, TMEM147, COPB2, FYRD1, RER1, EMC6, RANBP6, METTL8, MTCH2, SPESP1, BEX1, TXN, FAM50A, YWHAB, YIPF1, CEP15, KRT15,
TUG1, USP15, HOXD1, EXOC7, ZNF226, ANKRD1, RASIP1, RRAS, MPC2, RNF114, PICALM, NSF, MIMS1, LCORL, RAP2C, ALG5, LINC02901, GSPT1, GLRX3, EEF1A1, PCIF1, NAMPT, CDC42, SIRT7, C12orf57,
WDR24, TRAF4, JOSD1, EEF1A2, SCAND1, DHCR24, CDKN1A, TMEM50A, ARPP19, H2AC11, LOC151579, SAMD4A, MRPL36, ARMCX2, DCAF4L1, DAD1, SLC12A2, CDK11A, PITPNA, ALG13, NDUFA3, NIFK, PPP6C, COMMD5, COPS4,
LINC00674, ZNF614, RPS6KC1, BNIP1, ARL2BP, CCN1, SLC16A1, SNRPD2, CUX1, S100A10, MPPE1, LYRM1, C3orf38, UTP4, PRKAG2, ATG4B, TMEM69, TMED2, SNX30, GTF2A1, OPTN, TMEM131, HSCB, PSMD8, LOC100128098,
CCK, RABGGTA, CLTA, STX12, PTGFRN, TVP23B, TRAPPC6B, LRRC59, PDLIM5, TAX1BP3, LOC100129361, ASAH1, NAA35, SDC4, KANSL1, UBFD1, SHISA5, RPS27, RBM18, SLC71A2, GSPT2, RPL7, EID2, PCYT1A, SAR1A,
GLDC, H2BC4, EIF3B, RNF19B, STARD8, NDUFB2, TM2D1, AVEN, LOC100505608, KLK8, TTC1, OAT, KIF1C, HIPK3, SLC25A24, ASS1, TMEM135, TPD52, PIP4K2C, ZBTB10, ATP6V0E1, ATP5MC2, SLC25A4, NME7, PEX16,
STOML2, CT47A1, SMCR8, UCHL3, CCNDBP1, DALRD3, HBA1, ACTR3B, GJB6, PTRHD1, LIMS1, HCCS, F3, CD163L1, RCAN1, TPM4, MAFF, RNF115, RBMS1, ACSL4, IZUMO4, RAB2A, NPC2, PSMD4, EIF4A2,
C11orf24, KCNV2, GFM1, SRSF8, COG1, GPR75-ASB3, CEMIP2, ERVH-6, RPL10, TMSB4XP8, HOXB6, KATNAL1, CLTB, HM13, UBE2K, LOC100506676, RASL11B, TSPYL5, CCSER1, TRIM43B, VASP, RIT1, PRSS21, B2M, ZNRD2,
SLC25A37, UCKL1, TOR1B, HLA-C, LOC339803, RAD1, ENTR1, GNAI3, ARL3, SIRT1, RPS16, SERPINB2, SERTAD1, STK17B, HSPA1A, CNEP1R1, MRPL33, CLDN11, OCLN, ATP5F1E, FLNB, RPL27A, PANK3, RBBP8, KPTN,
ZSWIM7, NEDD4L, LRIF1, FRMD6, NEU1, TRIM27, RABIF, CYLD, BECN1, MSANTD3, PRDX4, SMIM13, SYCP3, SMIM26, CENPBD1P, EDF1, ITGAV, HLA-DRB5, MIMS2, CISD2, RBPJ, ME2, HSPA13, CSTF2, LGALS7B,
OSMR, LSM1, S100A3, TAF9, NOMO3, CIAO2B, CTNNB1, C1D, BAIAP2L1, ENO2, CTH, TMEM14B, CRELD2, TFDP3, BLOC1S4, AK1, CPT1C, ODR4, BOLL, RAMAC, RAE1, NCOA4, ING1, DUSP11, CMC2,
DEPTOR, LOC100289026, DSE, SAMM50, BIRC2, CD55, EIF3D, CDC42EP3, BRWD1, LINC00460, LOC642852, TMOD1, THAP1, CDC50B, CERS5, LSM10, GPR108, MPZL1, BORCS8, RPP40, GOLGA7, LARP6, OAZ1, PTDSS1, NUDT9,
FMC1, LGMN, SEC23IP, TMEM40, IMP4, GOSR2, ATP6V0D1, PSMD2, HENMT1, SSR3, DCUN1D5, SCCPDH, ALG2, MRPS6, SLC17A5, RSPRY1, RBM15B, RCOR1, GHITM, KLF6, BAMBI, NBR1, TUBA4A, XPC, NFYA,
XK, NR4A2, UQCR10, ICAM2, ABCB6, DPY30, TRIP12, CCND1, TMEM167A, STK17A, HINT3, LIN28B, AMMECR1L, BUD31, OCIAD1, NDUFB8, MARCHF5, GCHFR, F2RL1, AKIRIN1, MLLT11, EIF4EBP2, TIAM1, ID2, UBE3C,
LOC100127983, RPS12, NANOS1, MED7, PREPL, RGS9, UFC1, KRT8, SF3B5, TSEN34, TP53I3, SQOR, OST4, ITCH, SWI5, ZNF503, RRN3, CD24, DSTN, IMPA1, PPP2CA, PPM1A, ADPRS, IFNGR2, GPAA1,
H4C4, RPL36AL, SNF8, NT5E, BCL10, TRIM8, DNAJC3, OSTM1, PPP1R7, MEA1, JMJD6, IFITM3, BTF3, EIF3J, MRPS12, MRPL28, PPP1CB, ABCC4, RNF7, LAMTOR3, MYO6, AK5, NOL9, PIWIL2, GABPB2,
C18orf32, 8030462N17RIK, C6orf62, FTH1P5, IFI30, CABYR, ARID4B, PIGY, DUSP6, MDH2, DEGS1, DHRS2, MIB1, CDK7, INTS6, SUMO2, CALU, ISG20L2, ZFP472, AIDA, RNFT1, H2BC21, BHLHE40, IRAK2, DND1,
ARHGAP5, PSMD13, RPS10P2, WIPF2, RPS7P11, CXCL1, RPS24, DCUN1D3, TST, RNF182, ARHGAP39, SF3B6, MMADHC, DNAJB6, PRF1, PWP1, ORMDL2, ATP6V1H, BAG5, FAM174A, HYPK, CALM3, GOPC, SERTAD4, SPIRE1,
GRB2, C11orf58, PRMT5, GTF2B, PPTC7, TFG, RARS1, GOT1, LANCL2, EMC7, MAP2K1, PGM2L1, DNAJB11, SARNP, NOTCH2, CAAP1, ORC4, COPS8, SERINC3, TMEM38B, ABCG2, SERPINB9, TMBIM6, FAM8A1, SLCO1B3,
BAG3, RNF113A, SDHAF3, PANX1, PSAP, RAC1, PDHB, REEP5, IMP3, ZNF770, RPL39L, TRAF6, ATP5IF1, UAP1, CMBL, POP4, TPRG1L, TACC1, AURKAIP1, GFPT1, SMU1, MAGEC2, HUS1, C4orf46, RSL24D1,
MSX1, DAPK1, DIS3, EPB41L5, LOC728269, CHMP2B, MCAM, CRLS1, JPT1, SCRN2, GTF2A2, SHQ1, USE1, RGS2, MAX, SPTBN1, SPEN-AS1, UBE2D2, TWF1, XIAP, ACTR6, SSX2, FAM220A, HYAL1, HBEGF,
RAC2, RPL38, ASCC3, TSPYL1, COX6A1, RPS2, SQLE, C8orf76, MRPS11, DPP3, PABIR1, IL13RA1, CAPRIN1, RNF14, SLC35B3, WDR26, HSD17B1, AHCY, PAWR, CCND3, NDUFB1, SPCS1, SHOC2, RBMXL2, WDR47,
SCNM1, RALA, HECTD1, KLHL42, KDM3A, PLSCR3, PSMB5, GCLM, ARF4, CXCR4, GET3, ATP6V1A, DCLK1, GNB4, HPS5, CCDC71L, PAFAH1B2, STAT3, HIGD1A, SOCS2, GPR176, GLIS3, MSRB3, CORO1A, STXBP1,
ATF3, PAM, NTPCR, LOC400027, HAS3, TMT1B, SKAP2, VKORC1, AKR1B1, MCL1, RBM14, BTBD1, PHLDA3, RRAGA, SUB1, SMAD5, UHRF2, SRPRA, ISG20, RPS19, HADHB, SNRNP27, EIF2B4, ARL1, MRPL43,
MDM2, NHERF1, ANKRA2, TRAPPC2L, RPS17, BPNT2, TES, TRIM55, AMZ2, SNHG9, RRP36, TSPAN5, CKM, TXNL1, CAV1, RNASEK, EIF3A, ATP6V1G1, PDPK1, MAGEA6, FBXL15, ABHD14A, TMEM70, PHLDA2, ERCC1,
ELOVL1, AK3, RIOK3, ZNF561, TMEM68, TGFBR1, COQ10A, PSMD6, TPRKB, BLOC1S6, PTS, SHANK2, RPP38, ASAP2, MBD1, KLK7, KLF5, PFDN6, FUNDC2, NUCB2, ZNF776, GARIN5A, LOC732199, SYNGR2, ZBTB11,
TIMM8A, CLN8, COL13A1, CREB3, AP1M2, MORF4, ERGIC2, KRTAP3-1, TMED4, RTL8C, SNX3, COMMD6, TM9SF4, VCP, NIPA2, COL6A3, UBE2N, UBLCP1, EIF3G, MPLKIP, WIPI2, AP1G1, SSR1, SSX4, HEBP2,
DUSP4, POP5, LMBR1, YIPF6, P4HB, EIF5, SDR16C5, CBR1, COX7B2, RHOXF1, CNN3, MYADM, STYX, MRPL51, CISD1, CDC37L1, ZPR1, SLC25A30, DDHD1, TEX11, SRSF6, SRP54, HBA2, PI4K2A, MRPL20,
PAPOLA, COX8C, DUSP1, SSR4, LAMB3, KLF11, NSUN5P2, PELO, CSNK1A1, TOB1, NRAS, NDUFV1, RAB11FIP1, VPS25, RRM2B, UBE2Q2, ZFAND5, UBE2B, SPTLC1, ZNF713, MINDY3, ZNF593, ITGB1, UBE4A, FAM50B,
UFD1, HSPA14, FBXO7, PTPN14, HYCC2, MT1H, DR1, PSPH, GBP7, RAB2B, MOB1A, DNAJB1, ATOX1, RHEB, ABCD3, NDFIP2, ZSCAN4, EI24, SLC2A14, MED23, CTAG2, AW554918, QPCT, KPNA2, LOC92482,
DSP, SDF4, CDK2AP1, SLC39A11, TMED7, CNIH4, RAP2A, SNCA, JUN, STARD4, KRT18, SYAP1, WDR83OS, CHP1, MT2A, SLC30A7, H3P6, ZNF200, SEC61G, LOC728613, MXD1, NXN, BEX4, AGL, RAPH1,
MOB4, CHMP1A, MYL6, LAMB1, COA6, HTRA2, SKIL, FADS1, ZNF410, CDKN1C, CPT1A, PSMA5, PSMG2, IL17RD, MT-ND2, KIFAP3, ACTN1, GLTP, EXOC1, IQGAP2, FAHD1, BTG1, SLC52A2, EIF1, AIP,
HSPA4L, CHMP5, GAGE6, PNPLA8, DCTN6, TMEM120A, SEC24A, TIMM23, MAEL, TUBB2A, SLC2A1, RABAC1, METTL25, YIF1A, ZFP677, ABHD17B, MEF2A, ZBED11, RTRAF, DMRT1, MIEF1, TRPM6, SDE2, MYD88, D19WSU162E,
STT3B, EIF2S1, BNIP3, LYSMD3, LARGE2, DHRSX, ACP1, LAMC1, IGF2R, PRXL2A, ILDR2, C18ORF21, LNX2, TIMP2, UBTD2, MAP2K3, ST20-AS1, DACT1, MT1HL1, GPX1, SEC61A1, LONRF3, NUDCD1, LIN7C, RAB22A,
CPA4, USO1, RMDN3, EIF3K, SPTSSA, JKAMP, LOC26010, STUB1, IRGQ, SH3KBP1, FAAP20, NFE4, ANXA5, KRTAP2-3, PRDX5, EEF1A1P9, RAD51C, DFFA, GSK3B, PTBP3, YTHDF3, C12orf75, AP4E1, PDCD6, KDELR2,
RMC1, SMDT1, RPL21P16, SSX2B, PLK2, HEATR5A, PMAIP1, HOXA3, HINT1, FDFT1, RAB5IF, DNTTIP1, CKMT1A, WWTR1, IER5, NRG1, ASAP1, IDH3G, CALM2, RBX1, COPS6, PDCD10, CCDC152, BLVRB, DAZL,
LSG1, IP6K2, DRAP1, ADAT3, GPHRB, FYTTD1, SMIM14, SCAMP1, IL18, HLA-A, SRRD, KIF1B, ABL2, SDR39U1, MTMR3, NGRN, XPNPEP1, DIP2C, FRMD8, COX20, AKAP11, B3GALNT1, SAP18, CALN1, UQCR11,
TSLIG1, PSENEN, CTNNAL1, THBS1, TYW2, BAG6, CHMP1B, SLC39A14, CST6, PAPSS2, XPO6, SNHG16, LOC84989, TSPAN14, PLPP5, NUDT15, SLC15A4, ARLN, MEIS3P1, UTP6, HOXA10, MRPS33, OSTF1, SELENOS, ZCCHC2,
SARAF, ACAA2, RBP7, MRPL27, DNAJC30, EXOC8, KLK5, UBQLN1, AMN1, YY1, SLC30A1, SERBP1, CARNMT1, BLOC1S2, VAPA, TOMM7, FBXO33, MGAT2, LOC100506860, HERC4, NIP7, KCTD5, CTAG1A, CCDC126, FBXL5,
GMPPB, CT45A2, RPS27L, DIRAS3, AMIGO2, MARCHF6, ZNF622, GJB3, PIP4K2A, S100A11, TACSTD2, BMI1, GCAT, MSN, LRRC41, TBC1D9, ATXN1L, ZRANB1, GTPBP4, POLB, ZFYVE21, DYNLL2, MYDGF, HK1, PRKAR2A,
SLC6A10P, PEG10, MAGEA2B, TMEM9B, RPLP0, COA3, TNS4, HLA-E, CDC23, MLX, SEC23A, DENND1A, EIF2B1, SNORA14B, MORC2, ADORA2B, BOLA2B, BNIP3L, LY6K, PDK1, PLEKHA1, LRP10, HK2, MRFAP1, TBCE,
SLC35B1, RAB6C, EZHIP, WLS, LRWD1, ILK, MRPL50, BMPR2, ACTR3, LOC100507636, ATG13, ATG101, TUFT1, ACADVL, CXADR, TMBIM1, PRRG1, PPIC, ACTB, COX5B, RHOB, EOGT, LOC93622, CSRNP1, POLE4,
TXNDC17, NME2, ERLIN2, TNFRSF10D, ISCA2, NIPAL2, NMT1, CHST15, CXCL16, BTG3, SOD1, TMEM127, MED6, PNO1, GMFB, UBE2E1, PRADC1, WDR44, NDUFAF7, MSMO1, MDP1, NXT2, CHPT1, TMSB10, RPL26L1,
ATOSA, OCIAD2, EGLN1, ASCC1, HAPSTR1, BCAP31, CBL, MTX1, IDS, PSMF1, ACAD11, DENND2A, APOBEC3B, ARG2, ACBD3, VMP1, SLC30A4, HES1, NEBL, GAGE12I, PPHLN1, AEN, ZFYVE1, UQCRQ, APRT,
NANS, OLA1, KLC1, TRIB1, DLX2, DDX47, SAT1, P4HA2, HPSE, ZCCHC17, CBX3, VAMP7, UBASH3B, UNC13C, GALNT4, EGFR, PSMD12, PHACTR1, YTHDF1, DDB1, CMPK1, LEPROTL1, NDUFA12, DMXL1, BTG2,
FKBP11, NR4A3, PIP5K1A, EFHD1, CTHRC1, COPS2, RNLS, COX7A2P2, DNAJA2, PTAR1, CNPY2, SPTLC2, MFSD11, VAT1, FAM241A, NOSIP, MGST3, HSPA8, PROCR, ZCCHC10, VTI1A, CLTC, PSMC4, TMEM64, STAM,
UBE2J1, ZNF264, TIGAR, RNF128, NRBF2, WNK3, EPS15, SPAG1, NDUFAF6, PNMA1, TIPRL, C11ORF48, ARPC2, CDC37, PTGR1, FBXO38, TMOD3, EIF3F, INO80C, EMC4, NOL7, LAMP1, CORO1B, SGK1, PERP,
DGAT1, CCDC51, H2BC12, DNLZ, ERLEC1, MAP1LC3A, DYNLT3, GET4, MT1G, CDV3, NUDT5, CGGBP1, RAB6A, RNF11, SAP30BP, HMOX2, RNASEH2C, TSPAN1, IRF7, MAPRE1, TOB2, UBC, ERO1A, UBE2A, NDUFA11,
TENT5A, LOC100507507, CT55, EMC3, HSBP1, ISG15, WSB1, COPS9, PPP1R2, UGP2, RIOX1, VCAN, INPP5F, SEPHS2, DCTN5, POLR2A, DNAJB9, SMARCA1, DUSP5, LAMTOR1, HMOX1, VMA12, CHST6, SEMA3C, SSX4B,
BSCL2, SAFB2, LCMT2, ZBTB35, PLAUR, ZNF451, OVCA2, TNPO1, LOC654342, LRCH4, SUSD2, SEPTIN2, NETO2, CDC50A, JMJD4, DEMA1, STAMBP, CLK4, RHOC, PGM3, TRIAP1, TAF13, FAS, AP5Z1, ABHD3,
ELL2, MORN2, CYB5D2, H2BC7, RAP1A, FZD5, GPBP1, LOC550643, ETFRF1, PLA2G7, RBPMS, LOC100132884, PCMT1, ATP5MJ, PABIR2, YBX3, FOSL2, GOLPH3, COX6B1, ATP6V1D, DCAF13, GPN2, RPS13, TFB2M, EID1,
UBAP2, SRGN, PALM2AKAP2, VAMP8, GM12597, AREG, FEZ2, USP9X, CAVIN1, FN1, FTSJ3, ACOT9, LOC283674, MRPL47, GPRASP2, TIPARP, TMEM139, TMEM42, KCTD10, LRATD2, ZNG1A, MPC1, ABCE1, GTF2H2, NSDHL,
CFAP298, CNIH1, TNNC1, MAP3K7, SNHG20, OTUB1, TRIM61, PDXK, TPT1, CIB1, TUBB6, NMB, PAIP2, FAM32A, DCAF4L2, FAU, ANXA3, PNP, TUBB3, CLIC3, BTF3L4, PGF, TUBB2B, PSMB7, MAGEB3,
HCLS1, SERPINE1, LDHA, OOEP, TRIP4, LGALSL, CD63, SDCBP, SPARC, UBB, SMURF2, CAP1, FBXO22, VPS37A, CYP51A1P2, FAM204A, MRPS23, PINK1, CYB5B, RAB7A, MIR22HG, ZNF468, CASP7, SGMS1, FMR1NB,
SKP1, ZFP42, UBXN7, CYB5R3, WAPL, TMEM45A, PSMD14, PPP2CB, EMP3, ANKRD13C, RANBP2, SERPINB1, EPHA2, ANAPC13, HCG18, FTL, PITHD1, SMIM15, EPB41L4B, CDIPT, MRFAP1L1, UQCC5, LOC440354, PFDN5, C6orf120,
GPAT3, ACYP2, CDO1, ZNF654, TP53RK, RAB32, FLNC, DRC9, PTEN, FSTL1, PSMB10, ELOC, DYNC1LI1, PRRT3-AS1, MAPK6, NDUFB7, VCX2, PFDN4, PTPRO, TRAPPC3, SH3GLB1, PAX6, WSB2, MAP3K2, BRI3,
CST3, FAM162B, SLC35E1, CDK17, RGS10, FAM162A, NT5DC1, SESN1, COXFA4L3, ARFGAP3, PSMC2, DPY19L2P2, POLH, KDM5B, PIGS, GPS2, SIPA1L3, EIF2B2, NABP1, RPN2, FBXO28, TUBA1A, DNAJB4, SUSD6, SH2D3A,
SLC25A33, SNRPA1, SNAP29, GAGE12F, CYRIB, EBAG9, ERP44, NMD3, JUND, RHPN2, LINC00673, KRT81, ZMAT2, RBM7, TMEM192, TM9SF3, CDKN2B, FBXO8, TNFRSF10B, PET100, CORO1C, IRS2, ARL5A, SPRING1, TRHDE,
TSNAX, IL6R, LEPROT, MCTS1, MYL2, NARF, SNU13, CYSRT1, APPBP2, NDFIP1, BEX2, ZNF655, SCIN, CTNNA1, ISCA1, TNFSF9, RPL9, SGMS2, QPRT, RAB40B, SLC2A3, DOCK5, ZNF140, SUPT4H1, DERL2,
STAM2, VIM, MRPL32, GADD45B, GNPTG, PLEKHF2, KDSR, MRPL21, DHRS1, HIF1A, PTRH1, TJP1, BAX, HES2, DERL1, ATP5ME, GBE1, FAM177A1, METTL23, SLC25A51, COX7BP1, UCP2, HLA-B, HPS1, SNX7,
STK24, TIMM17A, SAMD8, SERP1, GYG1, SH3BGRL3, SQSTM1, BROX, PRDM1, CXCL8, DIABLO, NCBP3, ABCC10, RPL37A, SKA2, EMP1, GPRC5A, ETS1, ARRDC4, CMTM6, SAMD14, NUDT22, GTF2H5, CTTN, EPPK1,
NIPSNAP3A, MIB2, PSME3, DMTF1, MRLC2, H3C10, UBE2J2, MRPS21, ALKBH5, TAC1, SUGT1, MAGEB2, RETSAT, NORAD, WDR13, ADSL, H2AC19, PIH1D1, IFI35, CRK, MSANTD4, COX6C, IDI2-AS1, PLA2G12A, CSNK1G3,
TIMM50, GTF3A, CCDC47, DCTN3, PGP, SLC31A2, SLITRK6, PDLIM1, DCAF6, NNAT, SPINT2, CHURC1, NPC1, UBE2D1, TMX2, ZNHIT1, KLC3, RAB11A, DIMT1, PRELID1, SEPTIN6, FAM222B, FAT1, SH3BP4, GCNA,
LOC100506295, CHST11, USP46, MICOS10, HLA-DRB1, RBM24, LOC727916, LOC339229, FERRY3, ATP5MG, FBXW2, IFI27L2, BCCIP, LOC401002, VMA21, LUZP4, ACOX1, TMEM208, SSX3, KCTD9, SCD5, COPB1, TLCD1, COL12A1, LOC100506691,
TRAK1, MYO1C, PMS2P1, TAF10, JCAD, SAMHD1, ACTBP9, EIF4E, DAZ2, RPS23, GUK1, NAA20, AGPAT5, PTTG1IP, SOAT1, LLPH, VCF1, ETS2, NME1, RPL24, RNASET2, HEMK2, ADD3, CUTA, PLCXD2,
H2AB2, ZNF721, ABHD2, MAEA, FAM219A, PPM1K, TSLIG3A, H2AJ, HARS1, SSX7, NELFE, AGTPBP1, AVPI1, SBDSP1, ZSWIM6, TLCD5, IMPACT, TSLIG3C, CNOT7, GPX3, ARPC3, EOLA1, CPE, FBXO25, TNFRSF10A,
GLIDR, TKTL1, PITRM1, PXDC1, MRPL52, TRMT6, LAPTM4B, CITED2, DDX24, MARS2, ATXN1, CHUK, DESI1, TPST1, BUD23, NAA30, UROD, ATG3, TBCB, STX6, RUNDC3B, PRRC1, HSPA4, EBNA1BP2, ZMAT3,
ESYT2, CA13, GNG11, TSG101, RAB18, CSNK2A1, HOXB3, MYEOV, CSRP2, SPAG9, RPLP2, DYNC1I2, MAPK1, RNF19A, LTAP1, RPL10L, LOC100130938, LOC285359, HSD17B6, EFNB2, HMGCR, NKIRAS1, MANSC1, EAF1, PTENP1,
ST13, PER3, TBPL1, MXD4, AP2B1, UBE2R2, EIF3H, WIPI1, IGFBP6, TRIM44, UBL5, DYNLRB1, UQCRH, LCK, KCTD20, POLDIP2, MICA, CCNG1, PSMB2, RFTN1, ZNF765, RC3H2, AIMP1, NR2F2, CD9,
EIF3C, KLHL9, PLIN3, TXNDC15, SMIM10L2B, RPS20, LRRC8A, AFF1, ZBTB5, PEDS1-UBE2V1, TM9SF1, F11R, PDZD11, ABHD17A, KLK6, FARSA, PGRMC1, PAGE2B, LOC100290215, CDC73, MLPH, HSP90AA1, ADI1, HOTAIRM1, RBFA,
GET1, DMRTB1, DDX3X, RAB34, MICU2, HIF1AN, ATP1B1, SEC61B, TM7SF2, DRG1, FDX1, C1orf50, TLNRD1, PSMA6, EOLA2, ZNF697, POLR2F, MORC3, POMZP3, PARL, TRAPPC2B, SMS, RDH10, PAFAH1B1, ADRM1,
UTP3, GATA2, MED31, RAB13, JAG1, LOC646808, MAPK1IP1L, SSBP1, RINT1, CASP8, CLP1, N4BP1, SF3B1, DPPA5, TENT5B, DDX43, YWHAQ, SYNGR3, AAK1, CES2, WDR77, NELL2, PSMB6, LONRF1, FBXL12,
MRPS18C, SMN2, RPLP1, LOC100505687, CPNE1, ATP6V1F, COQ10B, TAF2, RAB21, RAB10, EIF1AD, PCDH7, RPS29, ACTG1, PARVA, BYSL, NIT1, RTCA, GLRX, TERF2IP, A730017C20RIK, PDCD2, WDFY3, LETM2, SSX1,
SCYL2, PARP12, BORCS7, XBP1, MAP9, NDUFAF3, KRT12, KLK10, KRT17, ELOB, BIRC6, UBA3, RTN4, RBM8A, MICAL2, MT-CO1, TPD52L1, ZNF559, GPANK1, RIC8A, PRKAR1A, RETREG2, RAPGEF2, WDR45, MEAF6,
TDRD12, S100A6, COMMD3, WDR45B, MAGEA5P, DDX31, RNF139, KANSL2, GAGE12D, MDH1, DDA1, CCDC25, MAGEB1, ADAM9, UBE2D3, TUSC3, ZNF557, LOC284801, MORF4L2, SLC35A2, ELOF1, ZFP36L1, LOC100133581, SPAST, ZNF804A,
KLF4, DEF8, ULBP2, SYF2, ATL3, LOC100506233, ZNF274, REXO2, VARS2, STAMBPL1, GRSF1, CD109, POLR2K, VEZT, B3GALT6, PARD6B, COX11, UBA52, MALSU1, PRR13, TMEM248, BRMS1L, TMEM179B, AK3L1, LATS2,
ATMIN, FKSG49, ZNF134, CSGALNACT2, SLC52A3, TRAPPC5, RNF103, AKIRIN2, MLF1, USP11, NOP10, TP53INP2, DNAJA1, SGPP1, ANKRD13A, MAP2K4, CAMTA1, ZNF143, DDX5, SEC13, POLD4, PSMA2, LGALS1, CRY1, UPP1,
YWHAZ, DSG1B, RSU1, ACAT2, ATG12, SELENOI, UBR1, ELP2, LTBP3, PRKCI, CTSV, BLCAP, MRPL57, PPP1R11, FAM114A2, METTL21A, CYBA, ARF6, CYTH2, PDIA3, DUSP14, MTO1, PTRH2, NSFL1C, SNAP23,
DRAM1, LOC100129250, TNFRSF6B, SNAPC5, HCG_1776980, EDN1, UBE2G1, DHRS4-AS1, AAMP, SPIN1, LGALS3, EPM2AIP1, ITM2B, KRT10, CYB5D1, NAP1L5, TUT7, BBS9, CNOT6, PIGM, UCHL1, RPL39, RAP2B, DSG2, COPS5,
LAGE3, PIK3C3, TMED10, MAOA, C19orf53, ARIH1, R3HDM4, CDC16, SOCS6, SPPL2A, KLHL15, SELENOT, PSMG4, NDUFB3, ARHGEF4, ZEB1, FAM169A, GON7, RBM3, H1-2, PSMD7, MCFD2, NUDT4, COX16, BOLA3,
TM9SF2, H3C4, LOC541471, RPRD1A, PRDX1, COMMD10, TAX1BP1, TTC17, CYSTM1, GRP, CUL4B, SUMO3, BICD1, RPS3A, TNKS2, CAPN2, HLA-G, TRPT1, CDKN2D, TCEAL9, ARK2N, FTH1, MAP1B, FOXD1, SRP72,
GORASP2, EHD1, BCAP29, CSRP1, ALDOC, USP14, TRAM1, RASEF, DNAJC1, SFMBT1, UBE2H, FERMT2, ATP5PB, TOPORS, TAP1, SYTL3, TXNDC9, PREB, FUCA1, KBTBD4, PLAGL1, ZFAND2A, PJA2, PRTFDC1, ARCN1,
HEXIM1, KRT20, SRP19, PRPSAP2, RND3, H2BC10, PNMA8A, YRDC, PEX3, H19, USP34, INPP1, PPM1D, SLC45A4, ZNF587, OSBPL3, TM2D3, PCNA, DYNC1H1, SECISBP2L, FGD6, RNF4, PRPF18, SMAGP, RAB5A,
MXI1, NECAP1, USP3, NDUFAF8, HPRT1, CCL26, OGFOD1, ARF3, SOWAHC, FBXW7, SNX21, CSNK2B, CAB39, RPL36A, CDK6, CPEB4, VAMP3, RPS18, RPL23A, GABARAPL3, TXNIP, AKR1A1, CRKL, INA, CAST,
SGPL1, AMOTL2, COL1A1, COX17, KIAA1755, CERS6, CAPZA1, MAP4K4, GPD1L, C1orf122, CYFIP2, IQCJ-SCHIP1, MOCS3, TOMM70, ANO6, SVBP, LSM12, DNAJC15, TMEM50B, OGA, CRIM1, PNMA2, PRNP, DPH3, LIN37,
BEX5, MFN1, COCH, CD46, MXRA7, BANP, FIS1, UBE2W, FBXO45, CCNYL1, KRTCAP2, RPL27, EHD4, RYBP, P4HA1, HSP90B1, PLAC8, RPS10, TP53INP1, MRPS16, MICB, LGALS8, GOLT1B, AK4, GPNMB,
DCN, RHOD, RPS11, MISP, GLYATL2, KDELR3, SPRED1, ARL6IP1, RABGEF1, NDRG1, SAP25, LMBRD1, CAND2, KRT34, CYCS, CHMP2A, AMZ1, ACTR2, DSC3, FITM2, KRT7, TMEM41B, TNFAIP1, KPNA4, CHCHD2,
RPL7A, PRKAB2, HNRNPA3, EIF1B, EGR3, AGO3, CDA, PSTK, HDGFL3, FDXR, NDEL1, KRT10-AS1, GULP1, GOLGA8H, H2BC9, IL13RA2, PSMC5, CHFR, LAMTOR5, ENDOG, AP4B1, SLC75A1, DPCD, SELENOK, TPM1,
RPL41, C5orf63, SELENOM, AVL9, RNMT, FANCI, KMT5B, DNAJC6, MSX2, PRR11, MT1X, SCRN1, SCG5, BRK1, UBE2Z, PNRC1, SELENOF, CHCHD7, LOC283683, ANKRD37, CREBL2, ALAS1, SMIM12, SC5D, PPP4R1,
CLCN3, ARL6IP5, TSR1, IPO9, UBE2E3, TOX4, IRF9, CD44, FHL1, SARS1, UFM1, RAP1B, CTSB, MAP6D1, ZFP959, ATL1, C14orf119, IFRD1, CDC34, SLC39A10, STRN3, ABHD12, MYO5C, FNDC3B, AGFG1,
MORF4L1, UGCG, ISCU, UTP18, MSRB2, TAF7L, CFL2, RLIG1, UBL3, PPP4R2, FBXO6, ENC1, PLPP1, IFT57, LOC100288911, RP2, LYSET, DNAJC14, CTBP2, YKT6, TNRC6B, OR7E38P, PLS3, UCA1, CIAPIN1,
TXN2, PRAG1, AQP3, MTHFD2L, SMNDC1, SEC22B, CDH1, RAB5B, LAMP2, SEC31A, DGCR6, OTP, LZIC, EIF3I, MCUR1, RPSA, PURB

Study: GSE30985
